NTRK3 knockdown 96h HA1E
Homo sapiens, Enrichr library L1000 Kinase and GPCR Perturbations

Set type: genes differentially expressed after knockdown, knockout, mutation or overexpression of the named gene
Resource: https://clue.io/

Up-regulated or higher (300):
ABCC5, ACKR5, ADAM18, ADAM20, ADCY10, AIRE, AKAP5, AKT2, ALK, AMH, ANP32CP, AOC2, APOE, ARFGAP1, ATG10, ATG4B, ATXN2L, AVPR1A, B3GALT4, B3GALT5, BCL2, BFSP2, BPY2, BTG4, BTN2A2,
BTNL2, C5AR2, CAPN1, CAPN10, CARS1, CASP2, CASS4, CCDC70, CCDC85C, CCDC87, CCT8, CDH20, CDK11A, CDK13, CDK5R1, CEBPZ, CEP41, CHRNA1, CMKLR1, CMKLR2, CNOT3, COL19A1, COL4A3, COQ8B, CPT1A,
CRHR2, CSN2, CTAGE1, CYLC1, CYLC2, DAO, DCAKD, DEFB126, DELEC1, DGCR2, DHODH, DLGAP2, DMC1, DNM2, DOC2A, DOCK5, DRD3, DUSP21, EDA, EDC4, EEF1A1, EFCAB11, EFCAB6, ELL, EVX1,
FAM120C, FAM174B, FAM182B, FAM204A, FARP2, FASTKD4, FBXL18, FCHSD2, FER1L4, FFAR3, FGF22, FOXC2, FSTL4, GABRQ, GALR2, GAS8-AS1, GDAP2, GNL3L, GP6, GPATCH1, GPR135, GPR137, GPR50, GPX5, GSN-AS1,
HAP1, HCFC1, HDLBP, HOXB8, HS3ST3B1, HUS1, IFNA7, INCENP, ING2, INSL6, IRGC, ISG20L2, IST1, ITPK1, JPH2, KANSL3, KCNJ5, KIAA0509, KLHL20, KLHL22, KLHL29, KMT2D, KRT84, KRTAP4-7, KRTAP9-9,
KXD1, LCAT, LDAH, LIMK2, LINC00597, LOC100130331, LOC100131510, LOXL3, LYZL6, MAGIX, MAMLD1, MASP2, MAU2, MC5R, MCM3AP, MDM2, MED18, MFAP3L, MIA2, MLLT1, MLNR, MPP2, MSTN, MTCL2, MTMR10,
MYCT1, MYO1A, MYO7B, NAA40, NAT8B, NBR2, NDEL1, NHERF4, NPBWR2, NRP2, NTN3, NUDT7, NUDT9, NUP214, NXPH3, ODR4, OR12D2, OR1E1, OR2B6, OR2C1, OR2S2, OR3A1, OR7A17, OSBPL10, OSBPL7,
OSGIN2, PACC1, PAPOLB, PAPOLG, PAX3, PAX7, PDGFB, PFN1, PGK2, PHAF1, PIDD1, PIK3C3, PIWIL1, PKD2L2, PLA2R1, POLR2A, PPARA, PPARD, PPM1A, PPP1R2C, PPP2R5B, PRDM2, PREX2, PRM2, PRPS1L1,
PRRG4, PRSS50, PSKH1, PSMC1, PTPN21, QPCTL, RAPSN, RBFA, RBMXL2, RFX1, RGP1, RGR, RIOK3, RNF122, RNF185, RPA4, RPL13, RPL23A, RPL37, RPLP1, RPS15, RPS18, RPS28, RPS6, RRN3P1,
RUNX2, SAFB, SCAPER, SCGB2A1, SCIN, SEMA7A, SGSM3, SH2D3C, SHH, SLC25A16, SLC25A42, SLC26A3, SLC28A2, SLC2A11, SLC35E1, SLC45A2, SLC49A3, SLC4A5, SLC6A2, SLC9A1, SMR3A, SMR3B, SNRNP200, SNX29, SPATA6L,
SRSF5, SSX7, TAF6L, TAPT1, TAS2R13, TAS2R14, TAS2R16, TAS2R7, TBXA2R, TCL6, TEP1, TFIP11, TGFA, TIMM50, TLX2, TNNT2, TOM1L2, TPT1, TRIM3, TRIM46, TRIP4, TRPC5, TSC22D2, TSSK1B, TSSK2,
UBQLN3, UGT2B15, ULBP1, ULK4, UNC45A, URGCP, USP29, USP53, VPREB1, VPS13D, VPS41, VPS53, WRNIP1, XCR1, YIF1B, ZBED4, ZBTB40, ZDHHC6, ZKSCAN4, ZNF205-AS1, ZNF391, ZNF471, ZNF613, ZSWIM1, ZZEF1

Down-regulated or lower (300):
ABCB9 ABCG4 ABHD14A ABO ACADVL ACTL6B ACVR1B ADAMTSL2 ALDH7A1 ALDOAP2 ALDOC ANKMY1 ANKRD26 ANP32E APPL1 APPL2 ARHGAP11A ARK2N ATAD5 ATF6B AVP AZI2 BAZ1B BAZ2A BCAP29
BCKDHA BICDL1 BRCC3 BRD7 BRF1 C10orf88 C13ORF41 C19orf53 C1orf50 C3orf36 C9orf40 CACNA1G CACNA2D1 CACNB1 CAMSAP1 CARD9 CARMIL1 CASR CCDC28B CCDC57 CCDC71 CCDC85B CCL24 CCNJL CDC25A
CDK5R2 CDK7 CDKN2D CEMIP2 CEMP1 CENPO CHMP4A CHRD CIZ1 CLASP1 CLCN2 CLDN9 CLPS CPSF6 CRH CRHR1 CRYGC CRYGD CTDSPL CUL2 CYP2A13 CZIB DCAF17 DLG4 DLX2
DNAJB12 DOK2 DOK3 DPF1 DPH5 EEA1 ERI3 ESPN ETV4 EXOG EXOSC5 F11 FAM110D FAM3A FAM66D FAM86B1 FBXO21 FCN2 FGF6 FLJ20712 FLT3LG FUT5 FZD4 GABPA GADD45GIP1
GCDH GFER GLRX3 GNG3 GOLGA2P5 GPD2 GRIP2 GSK3A H3C3 H3C8 HDAC3 HEATR3 HEATR6 HNMT HRH2 HRH3 HTR7 HUNK IBA57 ID2 IKZF2 IL33 ILF3 IMPG2 ING1
INTS7 IQCC KCNC2 KCNH4 KCNJ9 KCTD17 KCTD2 KIAA0319 KIF20B KIF24 KIF2A KIN KLK15 KRT83 KRTAP5-9 KSR1 LAMA2 LHX1 LILRA1 LIMK1 LNPEP LOC100294145 LOC79999 LPAR4 MAML1
MAP3K20 MAP4K5 MAPRE3 MATN4 MED7 MED8 METAP2 METTL1 MLLT10 MPV17 MRPS28 MSI1 MTHFR MTNR1B MVK MYCNOS MYRF NACA2 NCOR1 NDUFB7 NECAB3 NECTIN1 NENF NEUROG1 NFYB
NKX6-1 NOL10 NPRL3 NT5C NUP88 OBP2A OPA1 OXT P2RX3 PAM16 PANK2 PAOX PARD3 PCDHA10 PCGF1 PCYT1B PDGFRA PGM5 PHTF1 PI15 PIGQ PLCB3 PLCG1 PLXNB1 PNPLA3
POLL POLR1E POLR2L POLR3F PRR14L PSIP1 PTPN12 PTPRK PYGO1 R3HDM1 RAD51C RAX RBBP9 RBM17 RFC2 RHEB RHOT2 RIF1 RMND5B RNGTT RNLS RTCA SAP30 SETD2 SFRP5
SHANK2 SHC3 SIGLEC7 SLC29A2 SLC35D2 SLC5A5 SLC66A1 SLC6A6 SMAD6 SMAP1 SMIM8 SMYD5 SNTB1 SNTB2 SPEF1 SPRY4 SS18L2 SSTR5 ST7L SUMO2 SUOX SVEP1 TADA3 TBX6 TCOF1
TDRD3 THG1L THOC7 THTPA TMEM212 TMPRSS5 TNPO2 TPI1 TRAV8-3 TRBV10-2 TRDMT1 TREM1 TRPC2 TRPM8 TSFM TSPAN9 TSR3 TTC12 TUBB6 TUBD1 TUSC2 UBA3 UCP3 UNC119 USP19
USP21 USP24 USP32 USP46 USP49 VAX2 VPS13B WARS2 WDR55 WDR77 WNT11 WNT8B XRCC1 YIPF1 YME1L1 YOD1 ZCCHC4 ZDHHC17 ZMYM4 ZNF174 ZNF197 ZNF32 ZNF639 ZNF696 ZSCAN2
